Gene set: NUP160
Species: Homo sapiens
Database: Harmonizome dataset LINCS L1000 CMAP CRISPR Knockout Consensus Signatures
Description: nucleoporin 160kDa. NUP160 is 1 of up to 60 proteins that make up the 120-MD nuclear pore complex, which mediates nucleoplasmic transport.[supplied by OMIM, Apr 2004] (NCBI Entrez Gene Database, 23279)
Link: https://ncbi.nlm.nih.gov/gene/23279
Set type: gene perturbation
Association: gene-gene associations by differential expression of gene A following perturbation of gene B
Measurement: gene expression by L1000 assay

Increased expression (250):
ALCAM CXCL14 AKAP8 CXCL12 RPS4Y1 SPARC RARRES1 FAR2 FCGBP TFF1 MYH11 ADAT1 DLK1 FAM171A1 DPYSL3 PLAT NEBL DACH1 AQP3 IRS2 A2M JPT2 PADI2 CASP10 PUF60
CRELD2 NFIB ALDH7A1 PDE4B SYT1 LRP4 TFF3 USP7 LIMCH1 SRPX DNAJC12 MSLN AGTR1 DDAH1 PRKDC SYNM PBX3 MAB21L2 NTRK2 COL14A1 EMP2 COQ8A PNMA2 TUBB2B CDH1
CCN2 ACTA2 SDC1 ANOS1 RTN1 RET SPRED2 PITX3 TCN1 FBLN5 CH25H ZFP36L2 BHLHE41 SCNN1A CXADR APOD DHCR24 DIPK1A C1R MKNK2 COLEC12 MMP3 RNF167 OXA1L MAB21L1
PTPRN2 TBC1D4 CXCL1 TRIP13 MYBPC1 TIMM17B TPPP3 PER1 PRPF4 TYRP1 C1S HIP1 FABP7 CLDN8 FHL1 COL6A3 EPRS1 SCUBE2 DKK3 NASP PIP INSR MLF1 PROS1 WDR7
C3 PRUNE2 XPO7 ZNF423 TIMP3 MXRA5 PTP4A2 PLN TSPYL5 RFC5 PRPF8 PDLIM3 LGR5 ZW10 IGFBP5 SLC12A2 IMPDH2 ZDHHC11 NR2F1 GAL PLCB4 AEBP1 AKAP12 RPS6KA2 CD93
SPOCK2 SLC5A6 TAGLN GPD1L KDM5D PABPC4 CHRDL1 NFASC LCP1 ANK2 PTDSS1 MTARC1 LAMA2 CLIC5 FUS SSRP1 CEBPD PDGFRA TSPAN8 RNF144A CD302 TFCP2L1 FKBP5 SORBS1 FTO
SYBU TICAM1 NCAPD2 SERPINF1 INHBA CEMIP THBD RUBCNL SLC39A8 MEN1 RCAN1 BAMBI FADS1 SNRPA RRM1 MAP2K6 OLFML3 PER2 OLFM1 LPAR1 MAN1C1 TARP AKT3 TCF7 GUSB
SCGB2A2 ATP10B SEMA5A AQP1 FASN SLCO3A1 PCOLCE SNX7 PTGES ADH1B DCLK1 IRAK1 MMP7 CES1 NLGN4X LAPTM5 NR3C1 ADNP2 THBS2 NDNF MPDZ ACTG2 CCNF AMPD1 MYBL2
SFRP1 ABCA8 PDGFRL KARS1 MYB CSGALNACT1 TGFBR3 SRRM1 SDF2L1 STEAP3 FGF1 MCM2 SPRY2 CNTN1 DAXX MCM4 CLEC11A TERT PNMA8A NELL2 SALL2 GREM1 PDGFD CEACAM5 ACTA1
FSCN1 NKX2-1 FHOD3 PPM1G INSM1 ADIRF BGN TSPAN7 GOLIM4 PARM1 NID1 CTDSPL UNC13B IDH2 NEDD9 RBPJ LYVE1 ASCL1 LEFTY1 VEGFD MARCKS RELN MAP1B CFD ALDH1A3

Decreased expression (250):
ATP6V1D, CXCL10, KYNU, RRAGA, BST2, TPD52L1, PHACTR2, CCNG2, DNAJA3, CITED2, CHAC1, SST, KLK11, CSRP3, CLU, CD59, LGALS2, ASNS, ISG15, AKR1B10, IFI27, H2AC6, CKS2, SULT1C2, IL1RN,
APOBEC3G, TM4SF1, TYMP, LGALS3, VAMP8, MAPK6, APOBEC3A, ANXA3, TMEM126B, PERP, FN1, SLC1A1, AIM2, XIC, CXCL11, ALDH2, AMDHD2, CLIC3, PITX1, CRCT1, MGST3, GLRX, NUSAP1, TM4SF4, CA12,
IFI44L, IGFBP1, S100A9, FIS1, TNFRSF12A, RIT1, SSBP2, LAMTOR3, TFF2, KRT16, DAPK1, CSTB, APOA1, HDDC2, PLOD2, CXCL13, CDCA4, NPTN, SGK1, DSE, ERBB3, WSB1, NDUFB5, CYP3A5, WTAP,
PDCD10, APOC3, IFI6, HSD17B2, DSP, TNFSF10, TMPRSS11E, DUSP5, SFN, CPB1, RHCG, GULP1, COL2A1, NHERF1, S100A11, MREG, ATP5MF, MAT2B, TDO2, S100A12, NIBAN1, BSG, RALB, OAS1, FOXD1,
RHOD, CCK, NEAT1, PFKP, SELENOT, TFEC, GSTO1, ANXA4, IFI44, CLEC2B, NDUFB3, CXCL9, PPIC, TGFB1, MICAL2, CBX6, PNMA1, TNIP1, NIT1, HLA-F, MIR22HG, IDO1, SERPINE2, TAP1, H1-2,
CST3, PHLDA1, CA2, SPINK2, WASHC4, ATP6V1C1, IFIT1, CD40, H2BC12, PRSS23, RNF6, GARS1, MEST, ORMDL2, ZNF277, RPS27L, GBP1, MAGEA4, APOB, SMAD7, CREB1, PARP12, CCL8, PHLDA2, MYOF,
SNX10, TWF1, CHMP5, HOPX, NDUFB6, COMMD8, HOXB2, NAGK, MOB4, PSMA6, HLA-C, RCHY1, LEPROT, SPRR2B, TNS3, ATP5MG, SLC38A4, ARL6IP5, RBX1, RNF115, PDZK1, MYCBP, CAPRIN1, AMIGO2, NUDT9,
F5, ACTR10, SNX3, TFRC, PLAAT3, GPX3, BPGM, KANK1, GUSBP3, DDX60, TNFSF4, UGT2A3, ANXA5, GTF2A2, TMEM165, CRP, VNN1, COMMD10, HOXB6, CD58, HOXA10, RASGRP1, GLIPR1, ARPC1A, IL32,
HACD1, PSMA3, RAB25, ZNHIT3, CCL2, GALE, VTI1B, BTF3P11, DCPH1, NOTCH2NLA, MAGEA3, PTK2B, OAS2, NPR3, KMT5B, GHITM, CLEC2D, SCEL, OPN3, RIDA, UBE2E1, ATP2B4, EMP3, CD48, COPS5,
KAT2B, GRB14, ATP6V1F, SLC3A1, HP, BTG1, TRIM22, DCTN6, GBP2, SLC38A6, S100A10, ANXA1, PLBD1, DEFB1, AKAP7, CDA, PDHX, RTP4, IFI35, PDGFC, ATP5PF, PLSCR1, CTSA, CAV2, RMDN1
